Gene set: Rosiglitazone_NCI-H460
Species: Homo sapiens
Database: Harmonizome dataset Tahoe Therapeutics Tahoe 100M Perturbation Atlas
Description: Rosiglitazone perturbation in NCI-H460 cell line (Tahoe Therapeutics)
Set type: drug perturbation
Association: gene-drug perturbation associations by differential expression of gene following drug perturbation
Measurement: gene expression by RNA-seq

Increased expression (100):
NAMPT, ASPH, NEK7, TXNRD1, HSP90AB1, CDH11, FNDC3B, CXCL8, TRIO, GBE1, AGFG1, CRIM1, HNRNPA2B1, NPM1, RTN4, DCBLD2, EPB41L3, USP9X, BZW1, TNPO1, NRCAM, MYOF, KYNU, HSPA5, ERRFI1,
YWHAE, ELL2, KDM6A, HNRNPU, WDR43, TGFBR1, MATR3, HSPA8, SPTBN1, MSN, SPAG9, EZR, PSME4, AKT3, ZEB2, CHD1, DHX9, RASSF8, ITGB1, PTPN12, ATP13A3, TM9SF3, NCKAP1, CTSC, BCAR3,
CUL3, DST, ZC3H11A, PJA2, OGA, CTNNA1, TSC22D2, SMURF1, ENAH, RPS6KA3, PUM2, IPO7, ANXA5, RPL3, EFNA5, PPP2R2A, COL8A1, ADAM17, PCBP3, ZNF292, EEF1A1, ITPRID2, NRG1, SUCO, USP3,
SFPQ, ECPAS, GDA, BDNF, MARCHF7, HIF1A, NBAS, TBC1D8, ACTR3, RLIM, AHR, HIVEP2, SAMD4A, BTAF1, TRA2A, PTEN, LRPPRC, ANO6, WAC, DDX3Y, EIF4B, EIF3A, FAT1, PICALM, PRKD3

Decreased expression (100):
- GAPDH (glyceraldehyde-3-phosphate dehydrogenase)
- TMSB10 (thymosin beta 10)
- CD55 (CD55 molecule (Cromer blood group))
- VIM (vimentin)
- HSP90B1 (heat shock protein 90 beta family member 1)
- PTMA (prothymosin alpha)
- PDE4D (phosphodiesterase 4D)
- RPS6 (ribosomal protein S6)
- RPLP1 (ribosomal protein lateral stalk subunit P1)
- RPL37A (ribosomal protein L37a)
- FTL (ferritin light chain)
- FN1 (fibronectin 1)
- ZC3HAV1 (zinc finger CCCH-type containing, antiviral 1)
- TPT1 (tumor protein, translationally-controlled 1)
- PITPNC1 (phosphatidylinositol transfer protein cytoplasmic 1)
- RPS12 (ribosomal protein S12)
- MT2A (metallothionein 2A)
- RPL12 (ribosomal protein L12)
- RPS19 (ribosomal protein S19)
- RPS3 (ribosomal protein S3)
- PDE3A (phosphodiesterase 3A)
- RPL19 (ribosomal protein L19)
- RPS8 (ribosomal protein S8)
- IGFBP3 (insulin like growth factor binding protein 3)
- RPL31 (ribosomal protein L31)
- S100A6 (S100 calcium binding protein A6)
- RPL35A (ribosomal protein L35a)
- PDE10A (phosphodiesterase 10A)
- RPL26 (ribosomal protein L26)
- RPL9 (ribosomal protein L9)
- RPL36 (ribosomal protein L36)
- RPL23 (ribosomal protein L23)
- HLA-A (major histocompatibility complex, class I, A)
- RPS29 (ribosomal protein S29)
- MAML3 (mastermind like transcriptional coactivator 3)
- RPL37 (ribosomal protein L37)
- P3H2 (prolyl 3-hydroxylase 2)
- RPLP2 (ribosomal protein lateral stalk subunit P2)
- P4HB (prolyl 4-hydroxylase subunit beta)
- B2M (beta-2-microglobulin)
- NDRG1 (N-myc downstream regulated 1)
- RPS24 (ribosomal protein S24)
- GNAS (GNAS complex locus)
- ADAMTS6 (ADAM metallopeptidase with thrombospondin type 1 motif 6)
- WSB1 (WD repeat and SOCS box containing 1)
- RPS16 (ribosomal protein S16)
- RPS27A (ribosomal protein S27a)
- LMNA (lamin A/C)
- RPS27 (ribosomal protein S27)
- RACK1 (receptor for activated C kinase 1)
- SCD (stearoyl-CoA desaturase)
- HLA-B (major histocompatibility complex, class I, B)
- RPL34 (ribosomal protein L34)
- RPL36A (ribosomal protein L36a)
- WARS1 (tryptophanyl-tRNA synthetase 1)
- DPP10 (dipeptidyl peptidase like 10)
- HERC4 (HECT and RLD domain containing E3 ubiquitin protein ligase 4)
- RPL18 (ribosomal protein L18)
- RPL7A (ribosomal protein L7a)
- RPS13 (ribosomal protein S13)
- TBXT (T-box transcription factor T)
- EGR1 (early growth response 1)
- SMYD3 (SET and MYND domain containing 3)
- RPL13A (ribosomal protein L13a)
- RPL11 (ribosomal protein L11)
- RPS14 (ribosomal protein S14)
- S100A10 (S100 calcium binding protein A10)
- EIF1 (eukaryotic translation initiation factor 1)
- CANX (calnexin)
- RPS23 (ribosomal protein S23)
- IL6 (interleukin 6)
- YBX3 (Y-box binding protein 3)
- RPL35 (ribosomal protein L35)
- PFN1 (profilin 1)
- NALF1 (NALCN channel auxiliary factor 1)
- MCL1 (MCL1 apoptosis regulator, BCL2 family member)
- RPS17 (ribosomal protein S17)
- RPS21 (ribosomal protein S21)
- RBMS3 (RNA binding motif single stranded interacting protein 3)
- RPL5 (ribosomal protein L5)
- RPL32 (ribosomal protein L32)
- SOX4 (SRY-box transcription factor 4)
- ISG15 (ISG15 ubiquitin like modifier)
- RPL28 (ribosomal protein L28)
- PLCB1 (phospholipase C beta 1)
- PLEKHA5 (pleckstrin homology domain containing A5)
- RGS2 (regulator of G protein signaling 2)
- RPL17-C18orf32 (RPL17-C18orf32 readthrough)
- TIMP1 (TIMP metallopeptidase inhibitor 1)
- RPS4X (ribosomal protein S4 X-linked)
- PRKN (parkin RBR E3 ubiquitin protein ligase)
- FNDC3A (fibronectin type III domain containing 3A)
- NUCKS1 (nuclear casein kinase and cyclin dependent kinase substrate 1)
- BASP1 (brain abundant membrane attached signal protein 1)
- TPI1 (triosephosphate isomerase 1)
- DDIT4 (DNA damage inducible transcript 4)
- SLC25A5 (solute carrier family 25 member 5)
- SRGN (serglycin)
- DOCK5 (dedicator of cytokinesis 5)
- CALR (calreticulin)
